# CPC008 A375 6H-ncgc00183589-01-10.0

Organism: Homo sapiens
Source: Enrichr library LINCS L1000 Chem Pert
Set type: genes differentially expressed after treatment with a drug or compound
Resource: https://clue.io/

Up-regulated or higher (33):
ADRA1A, BEND5, BUB1, CAPZA2, CAPZB, CD320, CD86, CD8A, CEP135, CNPPD1, COL4A1, COLGALT2, DSP, DUSP7, EHD3, ELK4, EPS8L1, H2BC21, IGHM, IL17RC, ITGA1, ITSN1, KAT7, KHDRBS3, NPBWR2,
NPRL3, NUP62, PAPPA2, PRY, TADA3, ZNF783, ZNHIT2, ZPBP

Down-regulated or lower (27):
AFF1, ANKRD36BP2, ARHGAP25, ARHGEF18, ATG3, BBIP1, CALY, CLDN7, COPS7B, COPS8, CYSLTR2, DR1, DTX2, HUNK, HUS1, IGFBP2, IL17RC, IL22RA1, KCNMA1, KLHL26, NOX4, NRG1, PRKCI, RENBP, RTN3,
XPNPEP2, ZWILCH
